# CPC013 VCAP 6H-BRD-K51683034-10.0

Organism: Homo sapiens
Source: Enrichr library LINCS L1000 Chem Pert
Set type: genes differentially expressed after treatment with a drug or compound
Resource: https://clue.io/

Up-regulated or higher (27):
ACTB ACTL8 ATIC ATP6V1D AURKA BABAM2 BUB1 CACYBP CALM1 CD6 CDKN2A CGREF1 CLCN7 CSNK1G1 DBP DSG2 ETHE1 ETS2 FAM184A FN1 GNAQ KLF3-AS1 NOTCH1 PGRMC1 PLS1
SYNE2 TMCO1

Down-regulated or lower (10):
ANKRA2 SHTN1 LDB3 OR2W1 CRTAP DNM1L KCNA6 AASS KDM6A CASP1
